Organism: Homo sapiens
Source: Harmonizome dataset DeepCoverMOA Drug Mechanisms of Action
Set type: drug perturbation
Association: gene-small molecule associations by differential expression of gene following small molecule perturbation
Measurement: protein expression by mass spectrometry

High expression (100):
SAXO6, DAAM1, ABHD18, NES, RNF185, ADCY10, MARCHF7, AZGP1, RPS26, ZC3H12A, DRC4, PHLDA1, POLE4, PLPP6, TXNDC15, PCBD1, RASSF1, POLH, HMBOX1, DENND4B, KLHL24, TBC1D14, WHAMM, MIB2, RGL2,
MCRIP2, SNTB1, SLX4, ALG14, PLEKHG4, HIKESHI, ABTB3, LZTS1, ST3GAL1, SPATA2, WSB1, ACTMAP, NR1D2, RUNDC1, SLC38A7, ZNF165, ZNF776, XTBD1, PRPF40B, RNF170, C6orf47, PCGF3, RNPEPL1, ZNF597, RBL2,
VPS54, C1QTNF3, ARHGAP23, USP30, RASSF3, FAM171A1, CARD10, HYPK, SGSM3, YBX3, GPR180, FLCN, TNS2, ZNF618, LTBP3, POLR2K, PNKD, ATP9B, AKAP6, RIN3, TBC1D22B, RFTN1, KLK6, CSNK1A1L, MYH3,
NFKBIA, PTPRU, CDCA3, CAMKK1, UNC13D, CPN1, DMD, CREBZF, HMGCR, GPN2, COA6, SDC1, INO80D, STK17A, PTEN, ZFAND1, MADD, DNLZ, GLT8D1, BRPF3, ZNF525, BIRC5, ATOX1, CEP112, PPM1H

Low expression (99):
- PRSS23 (serine protease 23)
- FZD3 (frizzled class receptor 3)
- PTK2B (protein tyrosine kinase 2 beta)
- DHRS2 (dehydrogenase/reductase 2)
- HLA-F (major histocompatibility complex, class I, F)
- MLLT3 (MLLT3 super elongation complex subunit)
- ARAP2 (ArfGAP with RhoGAP domain, ankyrin repeat and PH domain 2)
- PRKAB2 (protein kinase AMP-activated non-catalytic subunit beta 2)
- TSC22D2 (TSC22 domain family member 2)
- SEMA3B (semaphorin 3B)
- LANCL3 (LanC like family member 3)
- ANAPC11 (anaphase promoting complex subunit 11)
- SRD5A3 (steroid 5 alpha-reductase 3)
- TPCN1 (two pore segment channel 1)
- ADGRL1 (adhesion G protein-coupled receptor L1)
- TDG (thymine DNA glycosylase)
- SNX15 (sorting nexin 15)
- HSPG2 (heparan sulfate proteoglycan 2)
- ZNF414 (zinc finger protein 414)
- KCTD17 (potassium channel tetramerization domain containing 17)
- KIAA0930 (KIAA0930)
- RGP1 (RGP1 partner of RAB6A GEF complex)
- GGACT (gamma-glutamylamine cyclotransferase)
- SEMA4D (semaphorin 4D)
- ZNF771 (zinc finger protein 771)
- MTRF1 (mitochondrial translation release factor 1)
- CPPED1 (calcineurin like phosphoesterase domain containing 1)
- AKNA (AT-hook transcription factor)
- EVL (Enah/Vasp-like)
- LDB1 (LIM domain binding 1)
- MITD1 (microtubule interacting and trafficking domain containing 1)
- XPA (XPA, DNA damage recognition and repair factor)
- ATP8B1 (ATPase phospholipid transporting 8B1)
- ATXN7L1 (ataxin 7 like 1)
- TTC39B (tetratricopeptide repeat domain 39B)
- GLRX5 (glutaredoxin 5)
- CPE (carboxypeptidase E)
- GRB14 (growth factor receptor bound protein 14)
- CCDC110 (coiled-coil domain containing 110)
- TM7SF3 (transmembrane 7 superfamily member 3)
- MTFP1 (mitochondrial fission process 1)
- NAA80 (N-alpha-acetyltransferase 80, NatH catalytic subunit)
- GRK5 (G protein-coupled receptor kinase 5)
- PPARD (peroxisome proliferator activated receptor delta)
- KMT5C (lysine methyltransferase 5C)
- ATG2A (autophagy related 2A)
- HYKK (hydroxylysine kinase)
- VCPKMT (valosin containing protein lysine methyltransferase)
- PTTG1IP (PTTG1 interacting protein)
- KCTD14 (potassium channel tetramerization domain containing 14)
- CYP1A1 (cytochrome P450 family 1 subfamily A member 1)
- ENOX1 (ecto-NOX disulfide-thiol exchanger 1)
- B4GAT1 (beta-1,4-glucuronyltransferase 1)
- TADA2A (transcriptional adaptor 2A)
- PPP1R16A (protein phosphatase 1 regulatory subunit 16A)
- DISP2 (dispatched RND transporter family member 2)
- TM7SF2 (transmembrane 7 superfamily member 2)
- SLC25A4 (solute carrier family 25 member 4)
- CSNK1G2 (casein kinase 1 gamma 2)
- RNF19A (ring finger protein 19A, RBR E3 ubiquitin protein ligase)
- PIH1D1 (PIH1 domain containing 1)
- DAB2 (DAB adaptor protein 2)
- SORBS1 (sorbin and SH3 domain containing 1)
- TCEAL4 (transcription elongation factor A like 4)
- HSP90AA4P (heat shock protein 90 alpha family class A member 4, pseudogene)
- SP110 (SP110 nuclear body protein)
- DUSP7 (dual specificity phosphatase 7)
- EEIG1 (estrogen-induced osteoclastogenesis regulator 1)
- TMEM179B (transmembrane protein 179B)
- ZFYVE26 (zinc finger FYVE-type containing 26)
- RGPD8 (RANBP2 like and GRIP domain containing 8)
- FBXL15 (F-box and leucine rich repeat protein 15)
- PCDH1 (protocadherin 1)
- FAM234B (family with sequence similarity 234 member B)
- SF1 (splicing factor 1)
- ERO1B (endoplasmic reticulum oxidoreductase 1 beta)
- PPP1R11 (protein phosphatase 1 regulatory inhibitor subunit 11)
- ZNF672 (zinc finger protein 672)
- CDK18 (cyclin dependent kinase 18)
- ANKRD13D (ankyrin repeat domain 13D)
- CADM4 (cell adhesion molecule 4)
- COX5B (cytochrome c oxidase subunit 5B)
- FGFR1 (fibroblast growth factor receptor 1)
- TNFAIP3 (TNF alpha induced protein 3)
- ZNF805 (zinc finger protein 805)
- ZDHHC8 (zDHHC palmitoyltransferase 8)
- CRYM (crystallin mu)
- MRPL33 (mitochondrial ribosomal protein L33)
- GREB1 (growth regulating estrogen receptor binding 1)
- TIGD2 (tigger transposable element derived 2)
- LGMN (legumain)
- GAS2L3 (growth arrest specific 2 like 3)
- MIGA2 (mitoguardin 2)
- MICB (MHC class I polypeptide-related sequence B)
- ISCA2 (iron-sulfur cluster assembly 2)
- TSPAN15 (tetraspanin 15)
- PXMP4 (peroxisomal membrane protein 4)
- HSBP1 (heat shock factor binding protein 1)
- APEX2 (apurinic/apyrimidinic endodeoxyribonuclease 2)

Gene set: Sulfanilamide
A sulfonamide in which the sulfamoyl functional group is attached to aniline at the 4-position. (Chemical Entities of Biological Interest Ontology, CHEBI_45373)
Link: https://pubchem.ncbi.nlm.nih.gov/compound/5333
